CPC006 NCIH508 6H-abt-888 (veliparib)-10.0
Homo sapiens, Enrichr library LINCS L1000 Chem Pert

Set type: genes differentially expressed after treatment with a drug or compound
Resource: https://clue.io/

Up-regulated or higher (90):
CCR1 ZNF83 SPINK2 MOCS2 APEH PLSCR2 RBMS1 ADCK2 SLC30A10 EIF4E KLK10 CHGA ACSF2 ARMCX6 COL4A3 ART3 SMYD3 ATP2B4 KNL1 PLPP3 ITGA2B BMP15 IGFBP1 POLR3F IL16
ASAH1 ATG3 ASAP2 NOL7 PRMT2 EPB41L1 RENBP RAB27A PLXDC1 SQLE RNASEH2A CLN8 ATP8B2 DR1 PIGF HAVCR1 RNF34 SRC BIN3 L1CAM IL22RA1 CDKL3 FEZ2 PIN1P1 NEU2
KRT16 ARHGEF10 NEMP1 MBNL1 WASHC3 MMP1 PPFIBP2 TOX4 ZNF821 MLNR WFDC8 ARHGAP28 APOA1 SRCAP ULK2 PMPCB HTATSF1 MIA2 CLU COCH PPP6R1 ITIH4 SHTN1 AIMP1 BRAP
CD84 FGA POP5 TERF1 CLTB HTR3A NRP1 SLC29A1 LHX3 ATXN2L PPP1R37 KCTD14 SLC38A7 DTNA PATJ

Down-regulated or lower (148):
- BMP7 (bone morphogenetic protein 7)
- RAB31 (RAB31, member RAS oncogene family)
- ABCC6 (ATP binding cassette subfamily C member 6)
- HLF (HLF transcription factor, PAR bZIP family member)
- DPT (dermatopontin)
- NR2F6 (nuclear receptor subfamily 2 group F member 6)
- DLG3 (discs large MAGUK scaffold protein 3)
- GYS1 (glycogen synthase 1)
- PRB1 (proline rich protein BstNI subfamily 1)
- TOMM70 (translocase of outer mitochondrial membrane 70)
- CD24 (CD24 molecule)
- ADAMTS9 (ADAM metallopeptidase with thrombospondin type 1 motif 9)
- NPBWR2 (neuropeptides B and W receptor 2)
- AKAP7 (A-kinase anchoring protein 7)
- DBP (D-box binding PAR bZIP transcription factor)
- OXA1L (OXA1L mitochondrial inner membrane insertase)
- APMAP (adipocyte plasma membrane associated protein)
- EFCAB11 (EF-hand calcium binding domain 11)
- HDC (histidine decarboxylase)
- CCDC25 (coiled-coil domain containing 25)
- KAZN (kazrin, periplakin interacting protein)
- HNRNPH2 (heterogeneous nuclear ribonucleoprotein H2)
- BTBD3 (BTB domain containing 3)
- C2 (complement C2)
- DMP1 (dentin matrix acidic phosphoprotein 1)
- FKBP15 (FKBP prolyl isomerase family member 15)
- ACAT2 (acetyl-CoA acetyltransferase 2)
- ATP6V0E1 (ATPase H+ transporting V0 subunit e1)
- AP3S2 (adaptor related protein complex 3 subunit sigma 2)
- B4GALT1 (beta-1,4-galactosyltransferase 1)
- RARB (retinoic acid receptor beta)
- CPNE3 (copine 3)
- HGFAC (HGF activator)
- DOCK6 (dedicator of cytokinesis 6)
- FBXL15 (F-box and leucine rich repeat protein 15)
- NALF2 (NALCN channel auxiliary factor 2)
- ARF4 (ARF GTPase 4)
- ATP2B2 (ATPase plasma membrane Ca2+ transporting 2)
- APOE (apolipoprotein E)
- ADM (adrenomedullin)
- CD163 (CD163 molecule)
- UFM1 (ubiquitin fold modifier 1)
- TMEM132A (transmembrane protein 132A)
- CREB3L1 (cAMP responsive element binding protein 3 like 1)
- PNLIPRP2 (pancreatic lipase related protein 2 (gene/pseudogene))
- PAK6 (p21 (RAC1) activated kinase 6)
- NPRL2 (NPR2 like, GATOR1 complex subunit)
- ETS2 (ETS proto-oncogene 2, transcription factor)
- TAF4 (TATA-box binding protein associated factor 4)
- CDC5L (cell division cycle 5 like)
- AKR1C1 (aldo-keto reductase family 1 member C1)
- EPAS1 (endothelial PAS domain protein 1)
- CHI3L1 (chitinase 3 like 1)
- GATA3 (GATA binding protein 3)
- ALDH3B1 (aldehyde dehydrogenase 3 family member B1)
- BACE2 (beta-secretase 2)
- PLXND1 (plexin D1)
- ABCA3 (ATP binding cassette subfamily A member 3)
- CA5BP1 (carbonic anhydrase 5B pseudogene 1)
- ASPM (assembly factor for spindle microtubules)
- CCL7 (C-C motif chemokine ligand 7)
- ZNF586 (zinc finger protein 586)
- DNAJC12 (DnaJ heat shock protein family (Hsp40) member C12)
- ADSS2 (adenylosuccinate synthase 2)
- BSPRY (B-box and SPRY domain containing)
- DENND3 (DENN domain containing 3)
- HLTF (helicase like transcription factor)
- CTNNA1 (catenin alpha 1)
- RBM15B (RNA binding motif protein 15B)
- BRD3OS (BRD3 opposite strand)
- DCAF7 (DDB1 and CUL4 associated factor 7)
- EPHB3 (EPH receptor B3)
- CDKN2A (cyclin dependent kinase inhibitor 2A)
- DDX28 (DEAD-box helicase 28)
- NRCAM (neuronal cell adhesion molecule)
- ADAM22 (ADAM metallopeptidase domain 22)
- GYG2 (glycogenin 2)
- WDR83OS (WD repeat domain 83 opposite strand)
- GSTZ1 (glutathione S-transferase zeta 1)
- DNAJC4 (DnaJ heat shock protein family (Hsp40) member C4)
- MAPKBP1 (mitogen-activated protein kinase binding protein 1)
- PSME2 (proteasome activator subunit 2)
- HTR5A (5-hydroxytryptamine receptor 5A)
- PIN1 (peptidylprolyl cis/trans isomerase, NIMA-interacting 1)
- CAV1 (caveolin 1)
- LAMA3 (laminin subunit alpha 3)
- FBXW10B (F-box and WD repeat domain containing 10B)
- EHMT1 (euchromatic histone lysine methyltransferase 1)
- IL15 (interleukin 15)
- JADE2 (jade family PHD finger 2)
- ACADL (acyl-CoA dehydrogenase long chain)
- DCPS (decapping enzyme, scavenger)
- HMBS (hydroxymethylbilane synthase)
- CCDC81 (coiled-coil domain containing 81)
- MNAT1 (MNAT1 component of CDK activating kinase)
- ALG8 (ALG8 alpha-1,3-glucosyltransferase)
- ASPN (asporin)
- ARID4B (AT-rich interaction domain 4B)
- CEP83 (centrosomal protein 83)
- ENPP1 (ectonucleotide pyrophosphatase/phosphodiesterase 1)
- DLEC1 (DLEC1 cilia and flagella associated protein)
- CROCC (ciliary rootlet coiled-coil, rootletin)
- COPS8 (COP9 signalosome subunit 8)
- COL8A2 (collagen type VIII alpha 2 chain)
- AMZ2 (archaelysin family metallopeptidase 2)
- INPP1 (inositol polyphosphate-1-phosphatase)
- TIMM17B (translocase of inner mitochondrial membrane 17B)
- ATP2A3 (ATPase sarcoplasmic/endoplasmic reticulum Ca2+ transporting 3)
- AVEN (apoptosis and caspase activation inhibitor)
- APOOL (apolipoprotein O like)
- TSPAN4 (tetraspanin 4)
- CLCN7 (Cl-/H+ antiporter 7)
- HADHB (hydroxyacyl-CoA dehydrogenase trifunctional multienzyme complex subunit beta)
- ST3GAL6 (ST3 beta-galactoside alpha-2,3-sialyltransferase 6)
- USP1 (ubiquitin specific peptidase 1)
- CERS4 (ceramide synthase 4)
- CADM4 (cell adhesion molecule 4)
- CRYBB2P1 (crystallin beta B2 pseudogene 1)
- DSG2 (desmoglein 2)
- CD33 (CD33 molecule)
- EPS8 (EGFR pathway substrate 8, signaling adaptor)
- LSR (lipolysis stimulated lipoprotein receptor)
- PLA2G4A (phospholipase A2 group IVA)
- RAB3GAP1 (RAB3 GTPase activating protein catalytic subunit 1)
- ADRB2 (adrenoceptor beta 2)
- CCL5 (C-C motif chemokine ligand 5)
- PMP22 (peripheral myelin protein 22)
- RBM6 (RNA binding motif protein 6)
- C2CD2 (C2 calcium dependent domain containing 2)
- HLA-DRA (major histocompatibility complex, class II, DR alpha)
- TPD52L2 (TPD52 like 2)
- FPR2 (formyl peptide receptor 2)
- AVIL (advillin)
- CACNB1 (calcium voltage-gated channel auxiliary subunit beta 1)
- CCHCR1 (coiled-coil alpha-helical rod protein 1)
- CD86 (CD86 molecule)
- BCLAF1 (BCL2 associated transcription factor 1)
- ADAM5 (ADAM metallopeptidase domain 5 (pseudogene))
- NFE2L2 (NFE2 like bZIP transcription factor 2)
- COL4A1 (collagen type IV alpha 1 chain)
- GNB1L (G protein subunit beta 1 like)
- GFER (growth factor, augmenter of liver regeneration)
- BEND5 (BEN domain containing 5)
- AOX1 (aldehyde oxidase 1)
- FAM13A (family with sequence similarity 13 member A)
- HIKESHI (heat shock protein nuclear import factor hikeshi)
- ARFGEF1 (ARF guanine nucleotide exchange factor 1)
- CDK2 (cyclin dependent kinase 2)
